Organism: Mus musculus
Source: Enrichr library Gene Perturbations from GEO
Set type: genes differentially expressed after knockdown, knockout, mutation or overexpression of the named gene
Resource: http://www.ncbi.nlm.nih.gov/geo/

Up-regulated or higher (360):
1500035N22Rik, 2610042L04Rik, 4930555G01Rik, 4933407L21Rik, 5730507C01Rik, 7330403C04Rik, 9430069I07Rik, A630001G21Rik, Abcc4, Acot10, Acsbg1, Acta2, Adam8, Adh1, Adm, Adss1, Ahi1, Ahsp, Aimp1, Akr1c14, Akr1cl, Aldh1a1, Alpl, Ankhd1, Arid5b,
Arnt2, Arxes1, Atp2b4, AU018091, AY761184, Bex3, Bex4, Bloc1s4, Btla, Ca2, Cacna1s, Cpb2, Casp6, Cbx3, Ccl2, Ccnb1ip1, Cd47, Cd63, Cd81, Cdk13, Ceacam10, Chac2, Chrdl1, Chst14, Churc1,
Cimip1, Cldn15, Cmpk2, Cobl, Commd8, Cpe, Cphx1, Crmp1, Csrp2, Cst12, Cst8, Ctrc, Ctsl, Cx3cr1, Cxcr3, Cxcr4, Cyp11a1, Cyp2c67, Cyp2c69, Cyp2r1, Cypt2, Dcaf8l, Dcn, Dcpp1, Dctn4,
Dctn6, Ddit4l, Ddr2, Decr1, Defa25, Defa38, Defb25, Defb48, Dhcr24, Dppa4, Ece1, Eci1, Eddm13, Eef1akmt2, Efhc1, Eif1ad15, Elovl6, Ephx2, Fabp7, Fads2, Fam13a, Fam170b, Far2, Fcf1, Fndc5,
Frmd3, Fscn1, Fst, Fxyd1, Fxyd6, Gab1, Gabarapl1, Gata6, Gca, Gdpd3, Gja1, Gli3, Gm10481, Gm10512, Gm13290, Gm15085, Gm1604b, Gm16405, Gm20877, Gm2237, Gm2a, Gm3636, Gm4884, Gm5176, Gm5424,
Gm5458, Gm5523, Gm7444, Gm7489, Gm8159, Gm8587, Gm904, Gnat3, Gpr150, Gpr180, Gpr50, Gprasp2, Gpx6, Gramd1b, Gskip, Gstm2, Gucy1a2, H1f2, Hba-a1, Hbb-b1, Hck, Hcls1, HIST1H2AP, Hmgcs2, Hmgn3,
Hmox1, Hormad1, Hormad2, Hoxc5, Hoxd9, Hpcal1, Hsd17b1, Hsd3b1, Id4, Ifi27, Ifi27l2a, Ifnab, Ift70b, Igf2, Il10rb, Il17b, Il24, Inha, Inhba, Inhbb, Inpp4b, Iqcf1, Isx, Itih5, Kcnk18,
Kera, Kidins220, Klf6, Klhdc8a, Klhl12, Krt71, Krt73, Krt76, Krt8, Krtap10-4, Krtap14, L2hgdh, Lce1i, Ldha, Lgals1, LOC100038947, Lpcat3, Lrrc2, Lrrc55, Ly6a, Lypd9, Macroh2a2, Mael, Malat1, Map3k7,
Marcks, Marveld1, Mesd, Mgarp, Mgst2, Mir351, Mir680-1, Mir680-2, Mir692-1, Mpo, Mt1, Mt4, Mycl, Myl3, Ndufb10, Nenf, Nhs, Niban1, Nnt, Npr2, Nsg2, Obscn, Ocm, Ocrl, Or10ak16,
Or10d4b, Or10u3, Or11i1, Or13a24, Or2t48, Or52e19b, Or55b4, Or5ac24, Or8b4, Or9r3, Osbpl7, Pabpn1l, Pak3, Pank1, Papss1, Pate14, Pbx1, Pcp4, Pdcd1, Pdcd10, Pde9a, Pdia6, Pdlim3, Pdlim4, Pdpn,
Pef1, Pip4k2c, Pla2g4e, Plaat3, Plac1, Plod2, Plp2, Plppr5, Pnmt, Ppcdc, Ppp3r2, Prelid2, Prkcb, Prl8a2, Prr15, Prr15l, Prr18, Psme1, Ptgds, Ptgs2, Pmp22, Rab17, Rbm44, Rhoc, Rhox2b,
Rhox4e, Rassf4, Rmdn2, Rnf7, Rpl34, Rpl9, Rspry1, Rtn1, S100a10, S100a14, Scd2, Scd3, Septin3, Serpina5, Serpinb6b, Sfrp4, Sirpd, Six1, Slc16a6, Slc25a33, Slc26a7, Slc27a2, Nat2, Slc39a8, Slc40a1,
Slc6a12, Slc6a13, Smarca1, Smim33, Snord115, Snord116, Sntg2, Socs2, Sord, Sparc, Speer8-ps1, Sppl2b, St3gal4, St6galnac1, Stam, Stap2, Star, Stk32a, Sult1c1, Sult2b1, Sycp3, Tbl1x, Tcaf1, Tceal9, Tcf19,
Teddm3, Tesl1, Tlr8, Tmed4, Tmem176b, Tmem81, Tmem86a, Tmem92, Tnc, Tnpo2, Tram1l1, Trim35, Trim6, Trpc5, Trpm6, Tsen2, Tspan6, Tst, Tuba3b, Ufc1, Usp13, Usp17la, Ust, Vmn1r142, Vmn1r152,
Vmn1r23, Vmn1r48, Wfdc15a, Xk, Xlr, Xlr5a, Yeats2, Zfp362, Zfp93, Zscan4b

Down-regulated or lower (240):
2210016L21Rik 2310033P09Rik 2410024N13Rik 2410137M14Rik 4930579G24Rik 5730455P16Rik 9930014A18Rik A530064D06RIK AA415398 Abca9 Abcd3 Adam26b Adra1a Akap6 Aldh5a1 Alyref2 Ank Ap4b1 Arl8a Arpc5 Atp6v1c2 Bglap3 Bhlhe41 Bicral Bola1
Cebpe Cela3b Cfap20 Chchd2 Cldn12 Clp1 Cntn2 Crnkl1 Cttnbp2 D830030K20Rik Dbi Defb8 Dera Des Dnah12 Dnajb14 Dnajc22 Draxin Drc1 Dzip1 E330012B07Rik Elf3 Entpd1 Epha5 Epha7
Fabp2 Fam177a2 Fam228a Fgf7 Fgl1 Fjx1 Fmo9 Foxb2 Fsd2 Gal3st2c Gdf6 Gjd2 Glo1 Gm10617 Gm10670 Gm20865 Gm20917 Gm2889 Gm3500 Gm3558 Gm4371 Gm5617 Gm5859 Gm5891 Gm6578
Gm8580 Gnmt Gpat3 Gsto2 H2ac19 H2ac21 H2ac22 H2bc14 H2bc23 H2bc7 H3c11 H4c1 H4c4 Haus1 Hecw1 Htr3b Htr7 Iah1 Igkv6-15 Igkv8-30 Il22 Il22b Inhbc Isg20 Isl2
Kank1 Kcnc2 Kcnj1 Kcnv1 Kctd5 Khdrbs1 Klhl10 Kptn Krt28 Lamtor1 Lce3a Lgi1 Lhx2 Lix1l LOC100045026 Lrrn4 Lrrc17 Lypd2 Magel2 Mblac1 Mccc1 Mcpt2 Mcub Mgam Mir133b
Mir7b Mir9-1 Mospd2 Mpst Msantd3 Nav1 Nckap5 Neurod2 Nfe2 Nfkb1 Niban3 Nphp3 Nppa Nr3c1 Ogfod1 Oprd1 Or10ak8 Or10g1b Or14a259 Or1ad1 Or1j15 Or4x15 Or52a24 Or52s1b Or5ac25
Or5ak20 Or5g25 Or5m11b Or7g29 Osmr Parp8 Pde10a Phf19 Phlpp1 Pknox1 Pkp2 Plac8l1 Polr1b Popdc2 Ppp1r2 Prox1 Psg18 Ptpn13 Ptpn3 Pxdn Rad9b Rasl11b Reep1 Retreg1 Rln3
Rnf2 Rnpep Rps13 Scarb2 Scarna13 Sec16b Sestd1 Sfxn4 Sgms2 Siah1b Slc14a1 Slc17a5 Slc18b1 Slc25a13 Slc35b4 Slc46a3 Slco4c1 Smok3a Snora20 Snora2b Snora3 Snora69 Snora73b Snora74a Snord14d
Spring1 Sstr3 St6galnac3 St8sia1 Stag2 Syt2 Sytl3 Tafa2 Tafa4 Tcp10a Tcra-V22.1 Tead1 Tead3 Teddm2 Tekt4 Tex15 Tlx2 Tmc7 Tmem129 Tmem242 Tmx2 Tnfaip3 Tox2 Tppp Triml1
Uggt2 Vmn1r246 Vmn2r22 Vmn2r43 Vmn2r60 Vmn2r85 Vpreb1a Wnt8a Xlr4c Zbtb32 Zfp69 Zfp820 Zfp998 Zkscan8 Zswim9

Set: Rnf2 KO mouse GSE23033 sample 1765
Study: GSE23033
